CPC008 A375 24H-kuc104487 kuc104487n-10.0
Homo sapiens, Enrichr library LINCS L1000 Chem Pert

Set type: genes differentially expressed after treatment with a drug or compound
Resource: https://clue.io/

Up-regulated or higher (93):
ACSF2 ACTL7A ADCYAP1 ADGRG1 ALG12 ANGEL2 APEH ARHGAP12 ARHGEF10 ARL2BP ASAP2 ATP2A3 CARD8 CBLL1 CEP68 CFLAR CLDND1 CLEC10A CLU CNPPD1 COL4A3 CYP1A2 CYP2E1 DECR2 DR1
DYRK2 EGFR EIF4E ENSA ENTPD4 FBLN2 FOXM1 FSD1 GFPT2 GRK6 HDLBP HUNK IDS IER3IP1 IGFBP1 IGHM IGKC IKZF1 IL16 INF2 ING1 ITGA1 ITGB2 ITGB5 ITIH4
KAT7 KCNJ12 KCNJ5 KDM4A KDM5B KIF15 KIF18B LY75 MIA2 NEMP1 NOP14-AS1 NPEPL1 NPM1 NPR2 NPRL3 NRIP3 OLFML2B PARM1 PATJ PKLR POU3F2 PPCDC PRKG1 PRPF4 REEP4
REEP5 RPA1 RPAIN RREB1 SHTN1 SLC27A3 SND1-IT1 TBC1D1 TDRD3 UBR7 ULK2 VCL VEGFA WASHC3 ZCCHC24 ZNF669 ZSWIM1 ZWINT

Down-regulated or lower (128):
AASDHPPT, ABCG1, ACAP1, ACAT2, ACRV1, ACTC1, ACYP2, ADAM5, ADCY2, ADGRB3, ADM, ADRB2, ADSL, ADSS2, AKAP1, AKAP10, AKAP6, ALAD, ANO2, APOC4, APOF, ARHGAP25, ARHGEF40, ARID1A, ARRB2,
ATF7IP, ATP2C1, ATP9A, ATPAF2, B4GALT1, BACE2, BCLAF1, BDH2, BMAL1, BTG3, BTN2A1, BZW1, C2CD2, CACNB1, CACNB2, CAMK2B, CAPNS1, CAPRIN1, CAPRIN2, CASKIN2, CASP3, CCDC33, CCDC40, CCDC81, CCHCR1,
CCL5, CD6, CDC42BPA, CGGBP1, CGREF1, CHD7, CHI3L1, CHRNG, CISD1, CLCN6, CMPK1, COASY, COQ8A, CPNE3, DCP1A, DCPS, DEPDC5, DHRS2, DNAJC4, DOCK6, DSCR4, DUSP4, DYRK2, E2F2, EBLN2,
EBP, EHMT1, EIF5A2, ERAP1, ESS2, EWSR1, FMO2, FNDC3A, GABRG2, GABRR2, GFER, GFI1B, HFE, HMBS, HMGCR, HMGCS1, INPP1, KHDC4, KIT, LSR, MAPKAPK5, MELK, MMP1, NALF2, NFE2L2,
NOP14-AS1, NTRK2, OPLAH, OXA1L, PGAP4, PGRMC1, PIK3C2B, PIN1, PLXND1, PSME2, PTPRJ, PYGL, RAB4A, RBM15B, RRS1, RXYLT1, SGCB, SKIC2, SMARCA4, SMIM7, TFDP1, TMEM109, TPD52L2, ZDHHC6, ZNF783,
ZNF79, ZNHIT2, ZNHIT6
